# WT1 KO MOUSE GSE15325 CREEDSID GENE 2156 UP

Organism: Mus musculus (genes given as human orthologs)
Source: ChEA3 benchmark signatures
Content: genes that go up after a single transcription factor is knocked out, knocked down or overexpressed (GEO study)

Genes (369):
ABI3BP, ACTA2, ADAM12, ADAM19, ADAM9, ADAMTS1, ADAMTSL1, ADM, AIF1L, ALCAM, ALDH1A1, AMACR, ANGPTL7, ANKRD1, ANKRD50, ANLN, ANO3, APOE, ARC, AREG, ARHGAP11A, ARID1A, ASB5, ATP1B1, BACH2,
BDNF, BMP2, BNC1, BRINP1, BRINP3, C1QTNF2, C1QTNF3, CACNA2D3, CAVIN2, CCDC68, CCN1, CCN2, CD2AP, CD55, CDC42BPG, CDC50A, CDKN1C, CELF4, CEMIP, CEP104, CFH, CFTR, CHST1, CHUK, CLCF1,
CLIC5, CLU, CMIP, CMTM6, COBL, COL10A1, COL11A1, COL18A1, COL2A1, COL4A1, COL4A2, COL4A5, COL8A1, COMP, CPEB2, CPEB4, CRIM1, CRYAB, CSF1, CSRNP1, CTNNAL1, CTPS1, CTSH, CXCL3, DKK2,
DLC1, DLX2, DNAAF4, DOCK5, DPT, DUSP1, DUSP4, DUSP5, DUSP6, DYNAP, DYSF, E2F6, E2F8, EFEMP1, EFHD1, EGFL6, EGR2, EGR3, EPHA2, EREG, ERRFI1, ESF1, ESM1, ESYT2, EYA1,
F2R, F3, FAT1, FBXW7, FGF13, FGF2, FGF5, FGF7, FICD, FLT1, FLT4, FMN1, FN1, FOSL1, FOXG1, FOXS1, FRMD4A, FST, FXYD6, FZD5, GADD45G, GALNT13, GALNT7, GASK1B, GJA3,
GPNMB, GPRC5A, GRAMD4, GRIA3, GVINP1, H4C8, HAS2, HBEGF, HCK, HDAC9, HEPH, HERC3, HIPK2, HIVEP1, HK2, HOXC8, HP, HSPA1B, HSPA4L, HSPG2, ICA1L, ICAM1, IER3, IER5, IGFBP3,
IGIP, IL6, INHBA, IRAG1, ITGA6, ITGA7, ITGA8, ITGBL1, ITM2A, KANK4, KCTD8, KLHL2, KLHL29, KMT2A, KPNA4, KRT18, LAMA2, LAMB1, LANCL3, LGR6, LIN7C, LPAR4, LPP, LRATD1, LRP12,
LRRC8C, LRRFIP1, LTBP1, LTBP2, LTBP4, LY75, MAFF, MAN2A1, MAOB, MEF2A, MEGF8, MEGF9, MERTK, MET, MGLL, MGP, MICALL1, MICU3, MIR22HG, MIRLET7D, MLXIP, MME, MMP13, MMP2, MMP3,
MOSMO, MSLN, MSRB3, MUSTN1, MYC, MYH1, MYH2, MYLK, MYOM1, NEAT1, NEGR1, NET1, NEXN, NFKBIZ, NGF, NID1, NID2, NINL, NIPAL4, NOCT, NPAS4, NPNT, NPR3, NPTX2, NR4A1,
NRCAM, NRK, NRN1, NTF3, NTN4, NUDT6, OTOR, OTUD1, OTUD4, PARM1, PARP8, PCDH17, PCDH20, PCDH7, PCDH9, PCNX3, PDGFA, PDK4, PDLIM5, PEAK1, PERP, PHLDA1, PHLPP1, PIEZO1, PIK3CB,
PKD1, PLA2G7, PLAGL1, PLAU, PLAUR, PLCXD2, PLEKHG2, PLOD2, PLXNA1, PNN, POM121, PRG4, PRKAA1, PRKG1, PRKG2, PRKX, PTGS2, PTPN22, PTPRE, PWWP3B, RAB3B, RALYL, RAPH1, RASGRP3, RECK,
RGS16, RGS17, RGS4, RIPK4, RND1, RNF39, RNF44, RNF5, ROCK2, RPRM, RUSC2, SAMD12, SECISBP2L, SEMA3A, SEMA3C, SEMA3D, SEMA3E, SERPINB2, SERPINE1, SERPINE2, SERPING1, SETD1B, SGMS2, SHC4, SHROOM4,
SIPA1L2, SIPA1L3, SLC14A1, SLC16A12, SLC25A37, SLC2A10, SLC2A13, SLC35D1, SLC4A7, SLIT2, SLITRK5, SLITRK6, SLMAP, SMAD7, SMPDL3A, SNHG1, SNORD47, SORBS1, SOS2, SOX2, SPARCL1, SPRR1A, SPRY4, SRSF5, STMN2,
STX16, STYK1, SYDE2, TBX4, TEAD1, TFPI2, TGFB2, TGFB3, TGM2, THBS1, THSD7A, TINAGL1, TJP1, TJP2, TLL1, TM4SF1, TMEM131, TMEM200A, TMEM245, TMEM47, TNC, TNFRSF12A, TNFSF11, TNK2, TPD52L1,
TRIB2, TRIM16, TSC22D2, TSLP, TSPAN12, TSPAN2, TTC39B, UCHL1, UNKL, UPP1, VCL, VEGFC, VGLL3, VNN1, WSB1, YWHAZ, ZFHX3, ZSWIM6, ZZEF1
